Organism: Homo sapiens
Source: Harmonizome dataset LINCS L1000 CMAP Chemical Perturbation Consensus Signatures
Set type: small molecule perturbation
Association: gene-small molecule associations by differential expression of gene following small molecule perturbation
Measurement: gene expression by L1000 assay

Increased expression (238):
KCNE4, RUNDC3B, GDF15, HLA-A, TMEM50A, CDK7, RORA, ASMTL, NEU1, KLHL21, SYBU, GLA, ATP6V1C1, RAPGEF4, HSD17B12, AP3B2, CDKN1A, CCNA1, TESMIN, C2CD2, ARMC9, DDOST, HMGB1, RSAD2, SPIB,
CDKN2A, TKTL1, CDK5R2, SAP18, RASGRP3, RBBP5, GPER1, FAU, FZD4, ANKRD10, HMOX1, IGBP1, GATA2, TOP1, ANXA2, POLR1D, HBS1L, LAMP5, EGOT, MAN1A1, UCHL3, EIF4A3, MYH15, TARS1, MICA,
ACAT1, SIRT7, HLA-F, PARD3, RNF10, HSPA9, POM121L2, RPGR, SLC7A1, PROSER1, BAMBI, CORIN, IL2RG, ARPC1A, LONRF3, OAS1, SLC38A2, SIGLEC15, SNRPF, HLA-DQA1, MYB, TRPC6, STX3, IFIH1, TCP10L,
EIF3H, SAT1, MTF2, BBOX1, POLR2J, CSNK2A2, SLC6A12, RNF6, MDH2, PRPH, PELO, WIPI1, FAIM2, MACO1, P4HB, PPP1R3C, GPR4, SLC22A2, FAM110B, KCNAB2, LYN, AK5, PCTP, ST6GALNAC2, FRY,
ACSL6, FOXO3, TSGA10, ANKHD1, S100A14, NPC1, RAI2, SORBS1, BCL11A, ENOX1, ARF1, PTTG1IP, CDKN2D, NPM1, CNPPD1, GCLC, GNAS, TXNRD1, HINFP, SLC45A2, CREG1, B3GNT2, VPS11, TAF4B, PACC1,
PNP, GATA3, HSPA2, MX1, S100A10, PAX8, COX6A1, CLDN10, ZNF165, CTSH, CD74, CASQ2, SCGB1D1, ACSL3, TTC39A, SERPINA3, HABP4, MYCBP2, ATXN7, STAM, FGF13, CD37, DZIP1, DCAF4, MAFB,
PDHA1, CCDC28A, IFI6, MAP2K3, NEFM, ELF1, PRDX1, NEDD4L, DNAJC3, ADIPOR1, OAS2, ABCC5, EZR, SNIP1, OTUD3, ACSBG1, FEM1C, SPAG1, SQSTM1, FMO2, OVGP1, NRIP3, ZNF394, PABPC3, KLK8,
ARL8B, KCNS3, SLC47A1, CYSLTR2, SQLE, SNRK, MARK4, HLA-E, PPP2CA, ENTREP1, RALGPS2, HLA-DRB1, SLC17A3, SEC31A, CCDC198, CDS1, OSER1, ZC3HAV1, RPS14P3, PEG10, ASNS, GPR143, PATJ, NME1, EMX2,
ABCB1, HEXIM1, STK24, PLAAT2, IFI27, FLT1, RB1CC1, CCDC30, HSPH1, PLIN2, PELI2, NT5C3A, CANX, SLC17A1, EPOR, S100A11, GM2A, FOS, NAA16, CLIC4, CCNG2, PLEKHM1, OGG1, HSPA1L, PLPPR4,
PPP4R3A, ABCC4, BTG1, RACK1, FAM117A, LGALS3, HLA-B, ALKBH1, FARP1, ZNF443, EXPH5, ZNF250, GNG7

Decreased expression (260):
TNFAIP1, APOA4, PLCB2, OR1G1, FASTK, SLC25A24, CCDC134, AGGF1, IGFBP4, DHODH, FEZ2, RORC, PRKD3, LMO1, CRTC1, MUS81, PAPPA, NEMF, TM4SF20, LPAR2, NHERF2, PCDHA9, FPGS, FAM149B1, GPD1,
PAFAH1B1, ELK4, DNASE1, CHKB, RPS23, TOR3A, SENP3, NEUROD1, PSKH1, MYO19, PLXNA3, CEP63, DIO3, FAM20B, NHLRC2, PAX6, METTL13, PCDHA5, MRTFB, CALML3, SHANK1, MMP2, DDX23, TLE2, ETV1,
PACS2, ICE2, DNAJC24, CHST3, CLPS, VPS72, PSMD7, EIF2B5, TBC1D22A, C17orf75, ACTR1B, NDRG2, MPDZ, IGFLR1, UTP14A, TIA1, NFU1, NR1I3, GAS2L1, RPLP0, VOPP1, RUSF1, WDHD1, SMAD6, PREB,
ZIC1, UPK1B, MTHFSD, MTTP, CELP, HAUS4, ASB1, PHACTR2, BATF, MED22, BACE2, RTCB, PBX1, FHOD1, CCDC85B, CHPF2, AMH, ANAPC2, WDR3, PLA2G2E, ADORA1, LCAT, UMPS, SLC6A7, ABCA6,
TMA16, GALT, EGFL7, PCDHB13, ADCY3, UBL4A, EMC6, ZC4H2, ACACB, COL1A1, IGF2BP3, GPR63, KDM8, SOAT2, MAP6D1, SMARCE1, CIDEC, ARFRP1, SCARA3, CUL7, GPATCH4, SLC25A21, SLC29A1, ARPC5L, KLHDC4,
KDELR3, CAMTA2, PNLIPRP1, HIRIP3, TRMT13, TCF25, IL17RC, DLGAP4, RPL23A, DMBT1, FANCE, TESK1, GSE1, CYP2C19, KCNC4, MTG1, LSM6, THOC5, TMEM223, NAGLU, UTP25, TSC2, PYGO1, UBE2I, HERC2P3,
YIF1B, MELTF, ST3GAL2, TFAP4, TMEM156, AP4M1, EXOSC9, ERBB2, NPFFR1, ZFP69B, LRCH3, GABRR2, TMEM132A, ZNF276, ALOX15, RAB11B, NUCKS1, CTF1, PYCR3, MRPL20, SLC10A3, SBNO2, NDUFS2, GRHPR, COG4,
COL13A1, ZNF282, GLYR1, LIG3, STX2, PRPS1, FCN3, OR3A3, TDP1, DST, MDFIC, CHMP6, BEGAIN, SCMH1, CCL13, TMC6, FASTKD4, STAMBP, MRPL2, DUS2, VSX1, RHOT2, RAD51D, RPL7A, ALX3,
GCFC2, DOC2B, NPRL3, B4GAT1, GOSR1, GLP2R, FLOT2, CACNG4, MBTPS2, APEX2, DDX19A, FIRRM, SLC4A2, DPEP1, GGTLC1, TP63, TNFRSF4, ZKSCAN3, BUB1B, CNMD, CLIC2, MBTPS1, PIP4K2B, TLR6, NAT2,
TBKBP1, POGLUT2, LINC00939, OSGEP, GLI2, VIPR2, DNAJC17, GRAMD1B, CSTF2T, STAT6, FADD, CYP2A13, TEDC2, RPS18, TRABD, MGRN1, KRTAP5-9, GATA4, RPS15A, MYO7A, ATPAF2, ANGEL1, ZBED5, PNLIPRP2, SLC1A7,
ACKR3, REV1, MAPK8IP3, PCDHGA3, CPS1, COA7, CEP170, TAOK2, AVPR1A, CUZD1

Set: BRD-K59049340
